# OXER1 knockdown 96h HA1E

Organism: Homo sapiens
Source: Enrichr library L1000 Kinase and GPCR Perturbations
Set type: genes differentially expressed after knockdown, knockout, mutation or overexpression of the named gene
Resource: https://clue.io/

Up-regulated or higher (300):
CPS1-IT1, KCNK5, DDB1, GNL3LP1, HMGA1, RALGPS1, ATAT1, CST2, ELOVL2, CEP72, DLG4, ELAC1, PEX16, ENTREP2, PKD2L2, NEUROD4, POU6F1, RFPL1S, CCDC51, HNF1A, RALBP1, ZBTB6, KCNJ13, UBXN4, BZW2,
WSCD2, ACVR1, HSD17B8, N4BP2L2-IT2, ZNF14, CEP55, COL11A2, MEP1B, ADAMTS7, ZNF529, HCG9, KIAA1654, MED7, EXTL1, CUL7, CYTH2, ERN2, TBX6, PDXK, NPTN, TPX2, THRA, DCX, ABCB8, ZC3H7B,
ANO1, FAM131A, DUX4L8, LOC284244, LOC100294145, MS4A4A, CEP83, PIN1P1, DOCK2, PMS2P4, PFDN6, BDKRB1, BEGAIN, DENND2D, CD79A, UBE2D3, SPATA2, EFNA3, SNX15, PCDHA3, LPL, H4C1, H2AC4, CACNG5, TBC1D22B,
OXT, PTGIR, RNASEH2A, ZNF394, CCL24, PGD, PNPLA2, HACL2, GATB, GRIK1, SP140, CACNA2D1, LILRB3, ZNF492, SPAG11A, RNF17, RHOH, LRTM1, FANCL, CPT2, ZMYM1, INSL6, RGS7, ZNF287, SNCAIP,
KHDRBS2, RAB3GAP1, HIPK3, OAS1, SMCHD1, MGAM, EDA2R, AFF2, SMIM14, DDR1-DT, GRK4, LILRA2, ESRRA, MAGOH, LYRM1, HESX1, ZC4H2, VGLL4, ZNF304, IGSF9B, APOC3, HLA-E, DKK2, GIPR, QTGAL,
ANPEP, PSMB8, NAT8B, CDH8, IKBKE, ADGRG3, URB1, VPS9D1, CEP70, SLC26A1, FAAP24, KCNK13, KAT8, SLC68A1, PDPR, GARRE1, COQ8B, DAPK2, PLCB2, FAM215A, DLGAP2, EDIL3, NPTX2, NTF3, NFKBIB,
AKAP5, ZXDB, TTBK2, IFNA21, NBR2, FUZ, ARL15, NOL10, OR2B6, PEG3, PMS2P3, KHDC4, CHAD, NDUFAF7, CYP2C9, GPT, MCM3AP, CYP2B6, MAPKAPK5-AS1, BICDL1, CADPS, CAV3, LGI2, ZNF480, BTN2A3P,
CARTPT, PACC1, MRPS18B, BCL2, H2BC3, LOC390940, ADAM18, ENPP1, TAS2R10, SOX18, E2F5, KCNIP2, PRPF31, HSPB1, ZNF219, SAA3P, SECISBP2, AP4M1, NFIC, TMEM160, IFNA14, CLP1, MTHFSD, HPSE2, SQOR,
TOMM20, DNAJC6, FRMD4B, ACAD10, LAX1, TTC12, DMP1, FEM1B, AGPAT2, SPINT1, ST14, ZNF23, BTAF1, NR4A1, NGRN, WNT16, DRD2, UBA6, CNTNAP3B, DTNB, RNASET2, TAF4B, NFRKB, ANKRD27, FETUB,
PSG9, PRKD2, BRS3, MAPT, CBX3, LIFR, PKN2, DHX34, CHRM4, APOL2, DLST, IFNA6, RNF103, BAIAP2, GLA, SI, GART, CIC, RBM17, RSRC2, ZNF518A, PRKAG2, CNTRL, ZNF586, MUC1,
DSTNP2, PODXL2, RSL24D1, DDR1, SHH, CNOT6, STAP2, H2AC6, MSTN, PHF20L1, PDE6D, RAD51C, AKIRIN2-AS1, ZCCHC4, ZNF606, OLFM1, CEND1, FAABTP, NIPBL, CNOT4, PDC, SCARA3, DAB1, FLT4, H2BC15,
SEPHS1, ZNF835, ING4, HRH2, FCGR1A, SLC22A17, CEP152, TCF20, SPINT3, KCNB2, EIF4A2, MAP3K20, GPATCH1, CYSLTR2, EFNA4, CEACAM3, PRKAR1B, RPS2P45, UBXN1, STAT5A, KLHL24, GSTCD, USP34, LOC100129648, SRGAP3

Down-regulated or lower (300):
ABHD8, ABITRAM, ACTL7A, ADAM10, ADGRV1, ADTRP, ANAPC2, ANAPC5, ANK1, APOBEC2, ARSB, ASB7, ASMT, ASPA, ATP6V0A1, ATP8B2, ATXN7L1, B9D1, BAIAP2L2, BAP1, BHLHE40, BMP8B, BRD2, BRF1, BSPRY,
BTC, BTG4, BTN2A2, C10orf88, C22orf31, CAAP1, CACNG1, CALY, CAMK4, CAMSAP1, CCDC70, CD302, CD96, CDC14B, CDCA3, CEMIP2, CEP112, CGREF1, CHFR, CHRNB3, CHRNE, CLDN14, CLDN17, CMA1, CNGB3,
CNNM1, COL4A6, COPS4, CRTAM, CTNS, CXCR3, CYFIP2, CYP3A43, CYP51A1, DARS2, DCTN6, DHX32, DLL3, DOK2, DPF2, DRG2, DUSP26, DYRK1B, EDA, EFCAB6, EIF5A2, ELK4, ELL2, ELOA2, ELOVL1,
ENDOG, ERP44, EVPL, EXO5, EXT1, EYA3, FAT1, FBLN1, FBXL8, FBXO42, FEZ2, FGF3, FKBP15, FMO3, FNDC8, FOXD3, GAD2, GADD45A, GALC, GALNT11, GAMT, GBE1, GCDH, GHRHR, GJA9,
GK2, GLRA1, GLYAT, GNGT1, GOLGA1, GOLGB1, GOLT1B, GPN2, GPR135, GRIN2D, GRK1, GTF2A2, GTF2E1, GYS1, H2AP, H3C7, HACD1, HBEGF, HCRT, HGD, HGFAC, HIF1A, HIF3A, HLA-DRB4, HMGB1,
HMGCL, HMGXB3, HMOX2, HR44, HSD3B1, HTR2B, HUS1, IGFALS, IGFBP7, IL16, IL36RN, INVS, IRF4, ITGA8, JAK3, KCNH1, KCNJ4, KCNQ1DN, KIAA1661, KLHL18, KLHL4, KPNA1, KPNA3, KRT23, KRT32,
KRT76, LCAT, LHX1, LIM2, LOC100131298, LOC729799, LORICRIN, LRRC20, LYN, MAP7D3, MBP, MCAM, MCM10, MED21, MEG3, MFAP3, MFAP5, MKLN1, MKRN7P, MKS1, MLNR, MLXIPL, MNX1, MPP1, MRE11,
MRPL28, MS4A2, MT1X, MTMR7, MTMR8, MUSK, MYBPC2, MYO1B, MYO5A, NAT1, NIPSNAP1, NOX5, NPAS1, NUP88, OR2F1, PAK1, PARD6B, PDE11A, PEF1, PGK2, PHLDB1, PHTF1, PIK3C2G, PKP4, PLAA,
POLR1G, POLR3F, PPARD, PPP2CB, PPP6C, PRDM16, PRDM8, PREPL, PRKD1, PRM2, PRSS23, PSMC2, PTPA, PVR, PYGM, PYGO1, PYY2, RAB1B, RAB2A, RAB6A, RAP1GAP, RAX, RBMXL2, RBMY2FP, RECK,
REPS1, RFPL2, RNF123, RNF216, RNPEPL1, RPL17, RPL36A, RPL3L, RRS1, RSRC1, RUNX2, RXFP3, SBF1, SCIN, SIM1, SLC25A42, SLC35E1, SLC45A2, SLC66A1, SLC6A12, SLC9A2, SMARCD1, SMG7-AS1, SMIM7, SNF8,
SOX14, SPEN, SRP14, SRY, SSR1, SSTR1, SURF2, TANC2, TAOK2, TBC1D10B, TCF3, TCP10L3, TEX30, THAP11, THNSL2, THTPA, TIMELESS, TIMM17A, TJP2, TMC7, TMEM121, TNIP3, TOM1L1, TOP3A, TP53BP1,
TPI1, TRADD, TRBV10-2, TRIM62, TSGA10, TSKS, TTC39A, TXNDC9, TYMS, UBE2H, UIMC1, UTP18, VCX2, VENTXP1, VPREB1, VWA8, WNT1, WWTR1, YARS2, YBX3, ZBP1, ZNF471, ZNF592, ZNF609, ZSWIM8
